Organism: Mus musculus
Source: Enrichr library Gene Perturbations from GEO
Set type: genes differentially expressed after knockdown, knockout, mutation or overexpression of the named gene
Resource: http://www.ncbi.nlm.nih.gov/geo/

Up-regulated or higher (240):
1700012D01Rik, 2010204K13Rik, 2310007O11Rik, 2610034E01Rik, 3110073H01Rik, 6030445D17Rik, A930004J17Rik, A930035D04Rik, AA408650, Aamdc, Aatf, Abcc4, Abhd17c, Acads, Ackr4, Arrdc3, Atp2b4, Atp5me, Atp5pb, Aven, Bcap29, Bckdk, Bex6, Bloc1s1, Bloc1s2,
Brca2, C030046G05, C130051F05Rik, Caap1, Capza1, Cbr4, Ccdc90b, Cd27, Cd300lf, Cdk5rap1, Chac1, Chtf8, Clca1, Clec1a, Clec4d, Cndp2, Cngb1, Cnih1, Cntln, Cobll1, Coxfa4, Cpsf1, Csgalnact2, Cstb, Cul2,
Cyp2j9, Dars1, Dhx37, Dis3, Dis3l, Dnajb11, Dnajc15, Dusp1, Dync2i1, Dynlrb1, Ear1, Ear12, Ecscr, Efhc2, Egln3, Elovl5, Epha2, Epx, Exoc3, Ezh2, Fbxo34, Fkbp3, Fyb1, Gemin6, Ggh,
Gja1, Gm17748, GM20253, Gm4274, Gm4596, Gpr65, H2bc13, H2bc4, Hbb-b1, Hdac2, Hdac3, Hemgn, Hexb, Hibch, Hspa12b, Ifi27l2a, Ifit2, Ifrd1, Ift27, Inafm2, Insig1, Ints12, Isg20l2, Itprid2, Klhl7,
Kpna4, Krt10, Lratd2, Lrmda, Lrrc40, Lrrc58, Lrrc8b, Lsm3, Lsm5, Mamdc2, Mcm2, Med9os, Mgam, Mki67, Mllt3, Morf4l1, Morf4l1-ps1, Morf4l2, Mre11a, Mrpl40, Mrps22, Mrps28, Mrps9, Mrto4, Ms4a4c,
Mtif2, Naa50, Naf1, Naga, Ncbp1, Ncln, Ndc80, Ndufb10, Ndufb5, Ndufb7, Nefh, Nek3, Ngly1, Nifk, Nol10, Nqo2, Ear2, Nrdc, Nsmce2, Nup37, Oas1a, Ofd1, Ormdl1, Osbpl8, Osgepl1,
Otud6b, Pacrgl, Pde6h, Pdgfrb, Pfas, Pglyrp2, Phkb, Picalm, Pigt, Pla2g4a, Plac8, Plbd1, Poglut3, Polr2h, Ppm1h, Ppp1cb, Pram1, Prkdc, Psip1, Psmb2, Psmd14, Psmd6, Ptger3, Ptpn9, Rab11a,
Rbm34, Rbm45, Rcan2, Rgs18, Rhoq, Rnf145, Rpl31-ps1, Rps27l, Rsrc1, S100a9, Sap30, Sat1, Sclt1, Sdhaf4, Serf2, Serpinb1a, Sipa1l3, Sla2, Slc30a4, Slc71a2, Smc2os, Smim15, Smim3, Snapc1, Snrpf,
Spcs3, Srsf3, Ss18l2, Ssr3, St8sia4, Stoml2, Suclg2, Taf9-ps, Tasor, Tbca, Tex264, Thoc1, Tifa, Tipin, Tmco1, Tmem230, Tmem41b, Tnfaip8l1, U2af1, Ube3d, Ubtd2, Utp4, Vmn2r84, Wbp2, Wsb1,
Xlr3b, Rad51, Xylb, Yaf2, Ythdc1, Ythdc2, Ythdf3, Ywhah, Zbtb11, Zbtb22, Zfp229, Zfp612, Zmat1, Zmat3, Zmpste24

Down-regulated or lower (360):
Psmb7, Armc5, Ccl27al, Gm10036, Cd14, E130107B13Rik, Cd68, B930096F20RIK, Fnbp4, Haghl, Cyth2, Mir142, Rpp25l, C230037L18Rik, 1700080G18Rik, Sdad1, Eno2, Gfod2, Ehhadh, Fkbp2, 5730407M17Rik, Suds3, Cox6b2, Bax, Usf3,
6330522J23Rik, Crcp, Slc16a9, Mtfp1, Rab20, Slc39a4, Cldn25, C77027, Pex26, Klhdc8b, Cln6, Zbtb6, Chd4, Lamtor2, 2610030P05Rik, Hscb, 4833441D16Rik, 8430419K02Rik, Ciao1, Tyw5, Pex10, Tmc6, Chek2, Pbxip1, Rexo5,
Hoxb1, Phf10, Ddah2, D630039A03Rik, Zc3h18, Art4, Frmd8, Neat1, Gm4415, Atxn1l, Gimap1, Per1, 2810427A07Rik, Chi3l1, 4833444G19Rik, Prxl2b, Fkbpl, Agap3, Bpgm, BB163080, Lzts2, Mif4gd, Ing4, Ccl27b, Chaserr,
Luc7l3, Bahd1, Sdsl, GM19970, Uck1, Sh3bp5l, Fndc10, AU021760, 5430427G11Rik, Oaz1-ps, Smim10l2a, Nhsl3, Mettl26, D2Ertd640e, Hspa1a, Gm11944, Dhrs4, Dctn3, Ormdl3, Micall1, Phf23, Abtb1, Nop58, Atp6v0b, AA407881,
Mrps11, Mcpt8, Dhx33, Alkbh2, Fam219b, D3Ertd34e, Map7d1, Coxfa4l3, Trim47, Isca2, Smim5, LOC552904, A730046G19Rik, Ubl5, Purg, Irgm2, Rras, Dcaf15, Nsfl1c, Zfp946, E330022O07, Gm20559, Hhex, Chdh, A030007N12Rik,
Taf1a, Rhbdf1, Tmbim6, Eid2, Creb5, Hdac5, GM19827, 5930433N17Rik, Hopx, Trmu, Alyref2, GM20120, Ccdc85b, AI447881, 2700029L08Rik, Gadd45g, Zfyve21, Igkv6-23, H2-Q8, Esyt1, Lzts3, Aamp, Pdf, Zswim8, Crtc2,
C030040A22Rik, Hfe, Dhrs1, Eml3, D930050J11, Gm9895, D230040A04Rik, Gan, Vasp, Hoxa7, Gapdh, 2900084O13Rik, Trim11, C80012, 9630019E01Rik, Tmem191, 2010004M13Rik, AW209491, Lockd, Rcc1l, H2-L, Mast2, Ccdc71, Slc39a7, Gramd1c,
Atxn3, Sdhc, Uckl1, Fbxo32, Ccsap, Pin1, AI503316, Dnajc12, Anxa5, Tbcel, 1700100M05Rik, D5Wsu152e, 5830469G19Rik, Dbnl, Csnk1e, Mettl28, Tradd, Msrb2, Leng1, Gemin7, AY512938, Plekhf1, Slc2a9, C78516, Hcls1,
A330075M08Rik, Cxcl2, Fcna, 5830407E08Rik, Ttf1, AI844869, Kank2, Drap1, Stard3, Fcgrt, 2310035P21Rik, A130004G11Rik, Ptpn3, C630016I17Rik, Fam43a, Plk1, AA415038, Hlx, Camkk1, Myl10, Lats2, Chd3, Lyl1, Bst2, Ehbp1,
Mpdu1, Slc12a4, Ppp2r5d, Vill, Tead2, Ubald2, Cxcl16, B230214O09Rik, Cd163, Psmc3, Adcy6, H2ac25, 6430537I21Rik, Loricrin, Ttc38, Arl6ip1, Clec14a, Mapkapk2, Anxa6, C1qa, Cerk, Tacstd2, Rnf5, Rilpl2, 9330161A08RIK,
Ndrg2, Khk, Aph1c, Arhgap9, Gm20199, Foxa3, Mblac1, AI661453, Plppr3, Ankrd16, Ifngr2, AI844685, Ppp1r35, C76434, B230213L16Rik, Zmym6, BC028789, Nudt11, 1810073O08Rik, Ephb4, AU015680, Mgat1, A130078K24Rik, LOC100048743, Sqstm1,
Tbc1d10c, Tinagl1, Triobp, C430002N11Rik, Jchain, Muc1, Dcxr, Fzr1, Gm5643, Tap2, Irf1, Gabarapl1, Mid1ip1, Emc8, Ciao2b, Tmem203, F630007L15Rik, Hspa1b, Snx8, Niban2, Ntf5, Ptprv, S1pr1, Gar1, Ctf1,
Ltb4r1, Creb3, Gtf2ird1, Ndrg4, Kifc5b, 5830411K21RIK, AI429214, LOC548102, Pradc1, Creld1, Rabac1, 1600020E01Rik, Rhob, Inppl1, Rnf128, D5Ertd255e, Jagn1, C77626, 9530006C21Rik, B930012P20Rik, A130010C12Rik, C80889, Slc2a10, 2810001A02Rik, C230076A16Rik,
Tmem86a, Thoc6, Lgals4, Traf1, AU018740, D530037H12Rik, Dnajc7, Itprip, Rnf25, Reno1, Zfp467, Otud3, BC023969, Ckap4, AB124611, AA408251, Gga2, Scamp3, 2810025M15Rik, Snupn, Ier2, Csad, Ydjc, Tnfrsf12a, Wdr83,
Slc18a2, Whr1, C77949, Igh-VJ558, Ldb1, Rabggtb, Hook2, Mzt2, 6030487A22Rik, D130084N16Rik

Gene list: Atxn1l KO mouse GSE44285 sample 2848
Study: GSE44285
